Gene list: Gallic acid_HepG2/C3A
Species: Homo sapiens
Database: Harmonizome dataset Tahoe Therapeutics Tahoe 100M Perturbation Atlas
Description: Gallic acid perturbation in HepG2/C3A cell line (Tahoe Therapeutics)
Set type: drug perturbation
Association: gene-drug perturbation associations by differential expression of gene following drug perturbation
Measurement: gene expression by RNA-seq

Increased expression (100):
- C3 (complement C3)
- APOB (apolipoprotein B)
- SAMD4A (sterile alpha motif domain containing 4A)
- SPTBN1 (spectrin beta, non-erythrocytic 1)
- FN1 (fibronectin 1)
- GPAM (glycerol-3-phosphate acyltransferase, mitochondrial)
- FAT1 (FAT atypical cadherin 1)
- MYH9 (myosin heavy chain 9)
- MAP4K4 (mitogen-activated protein kinase kinase kinase kinase 4)
- HIVEP2 (HIVEP zinc finger 2)
- HSP90B1 (heat shock protein 90 beta family member 1)
- MACF1 (microtubule actin crosslinking factor 1)
- ERRFI1 (ERBB receptor feedback inhibitor 1)
- TRIO (trio Rho guanine nucleotide exchange factor)
- YAP1 (Yes1 associated transcriptional regulator)
- ITGA2 (integrin subunit alpha 2)
- SVIL (supervillin)
- UBR4 (ubiquitin protein ligase E3 component n-recognin 4)
- EIF4B (eukaryotic translation initiation factor 4B)
- EEF2 (eukaryotic translation elongation factor 2)
- CCNY (cyclin Y)
- LCOR (ligand dependent nuclear receptor corepressor)
- PEG3 (paternally expressed 3)
- ROBO1 (roundabout guidance receptor 1)
- PAWR (pro-apoptotic WT1 regulator)
- PLCB1 (phospholipase C beta 1)
- ITGAV (integrin subunit alpha V)
- MDM2 (MDM2 proto-oncogene)
- RPL3 (ribosomal protein L3)
- DCBLD2 (discoidin, CUB and LCCL domain containing 2)
- FNBP1L (formin binding protein 1 like)
- ARHGAP9 (Rho GTPase activating protein 9)
- ACTR3 (actin related protein 3)
- IGF2BP2 (insulin like growth factor 2 mRNA binding protein 2)
- POTEF (POTE ankyrin domain family member F)
- RASA2 (RAS p21 protein activator 2)
- DIP2B (DIP2 acetate--CoA ligase B (putative))
- SDC4 (syndecan 4)
- ARHGEF12 (Rho guanine nucleotide exchange factor 12)
- ASAP2 (ArfGAP with SH3 domain, ankyrin repeat and PH domain 2)
- MBNL2 (muscleblind like splicing regulator 2)
- PCBP2 (poly(rC) binding protein 2)
- IBTK (inhibitor of Bruton tyrosine kinase)
- PTPN12 (protein tyrosine phosphatase non-receptor type 12)
- STAT1 (signal transducer and activator of transcription 1)
- SERPINA1 (serpin family A member 1)
- RNF43 (ring finger protein 43)
- FNDC3A (fibronectin type III domain containing 3A)
- BTAF1 (B-TFIID TATA-box binding protein associated factor 1)
- GRB10 (growth factor receptor bound protein 10)
- ELL2 (elongation factor for RNA polymerase II 2)
- RRAS2 (RAS related 2)
- EEF1A1 (eukaryotic translation elongation factor 1 alpha 1)
- PDIA3 (protein disulfide isomerase family A member 3)
- PPARD (peroxisome proliferator activated receptor delta)
- NCKAP1 (NCK associated protein 1)
- OGA (O-GlcNAcase)
- SPATS2L (spermatogenesis associated serine rich 2 like)
- SMAD3 (SMAD family member 3)
- ABCA1 (ATP binding cassette subfamily A member 1)
- SMURF2 (SMAD specific E3 ubiquitin protein ligase 2)
- HSPA8 (heat shock protein family A (Hsp70) member 8)
- BCL2L1 (BCL2 like 1)
- RPL4 (ribosomal protein L4)
- TRPC4AP (transient receptor potential cation channel subfamily C member 4 associated protein)
- VMP1 (vacuole membrane protein 1)
- ZEB1 (zinc finger E-box binding homeobox 1)
- ENAH (ENAH actin regulator)
- AFF1 (ALF transcription elongation factor 1)
- SPOPL (speckle type BTB/POZ protein like)
- PCM1 (pericentriolar material 1)
- SNRNP200 (small nuclear ribonucleoprotein U5 subunit 200)
- LRRTM4 (leucine rich repeat transmembrane neuronal 4)
- KRT8 (keratin 8)
- CPE (carboxypeptidase E)
- FNIP1 (folliculin interacting protein 1)
- MON2 (MON2 regulator of endosome-to-Golgi trafficking)
- OSBPL10 (oxysterol binding protein like 10)
- SLC41A2 (solute carrier family 41 member 2)
- DYNC1H1 (dynein cytoplasmic 1 heavy chain 1)
- DDAH1 (dimethylarginine dimethylaminohydrolase 1)
- MYO5B (myosin VB)
- ARHGAP32 (Rho GTPase activating protein 32)
- WAC (WW domain containing adaptor with coiled-coil)
- SEC23A (SEC23 homolog A, COPII component)
- SCAF8 (SR-related CTD associated factor 8)
- DOCK1 (dedicator of cytokinesis 1)
- IGF1R (insulin like growth factor 1 receptor)
- HSP90AB1 (heat shock protein 90 alpha family class B member 1)
- PPP1R9A (protein phosphatase 1 regulatory subunit 9A)
- ALPK2 (alpha kinase 2)
- TPM1 (tropomyosin 1)
- P4HA1 (prolyl 4-hydroxylase subunit alpha 1)
- MAP2K4 (mitogen-activated protein kinase kinase 4)
- MED13 (mediator complex subunit 13)
- AFDN (afadin, adherens junction formation factor)
- USP15 (ubiquitin specific peptidase 15)
- MALT1 (MALT1 paracaspase)
- MCL1 (MCL1 apoptosis regulator, BCL2 family member)
- DENND4A (DENN domain containing 4A)

Decreased expression (100):
- IGF2 (insulin like growth factor 2)
- MT2A (metallothionein 2A)
- AKAP12 (A-kinase anchoring protein 12)
- RPS12 (ribosomal protein S12)
- TPT1 (tumor protein, translationally-controlled 1)
- RPL37A (ribosomal protein L37a)
- RPS6 (ribosomal protein S6)
- NDRG1 (N-myc downstream regulated 1)
- RPS24 (ribosomal protein S24)
- TIMP1 (TIMP metallopeptidase inhibitor 1)
- RPLP1 (ribosomal protein lateral stalk subunit P1)
- SLC38A2 (solute carrier family 38 member 2)
- RPS19 (ribosomal protein S19)
- TMSB10 (thymosin beta 10)
- RPL11 (ribosomal protein L11)
- GPC3 (glypican 3)
- SCD (stearoyl-CoA desaturase)
- HMGA1 (high mobility group AT-hook 1)
- GAPDH (glyceraldehyde-3-phosphate dehydrogenase)
- RPL23 (ribosomal protein L23)
- RPL35A (ribosomal protein L35a)
- RPL34 (ribosomal protein L34)
- RPS8 (ribosomal protein S8)
- RPL26 (ribosomal protein L26)
- RPL31 (ribosomal protein L31)
- RACK1 (receptor for activated C kinase 1)
- FTL (ferritin light chain)
- RPL9 (ribosomal protein L9)
- PLOD2 (procollagen-lysine,2-oxoglutarate 5-dioxygenase 2)
- MARCKS (myristoylated alanine rich protein kinase C substrate)
- RPLP2 (ribosomal protein lateral stalk subunit P2)
- RPS3 (ribosomal protein S3)
- RPLP0 (ribosomal protein lateral stalk subunit P0)
- RPS21 (ribosomal protein S21)
- KLF6 (KLF transcription factor 6)
- RPL12 (ribosomal protein L12)
- RPS27A (ribosomal protein S27a)
- LOC112694756 (uncharaterized LOC112694756)
- EHBP1 (EH domain binding protein 1)
- CP (ceruloplasmin)
- RPS13 (ribosomal protein S13)
- GNAS (GNAS complex locus)
- APOA2 (apolipoprotein A2)
- HSP90AA1 (heat shock protein 90 alpha family class A member 1)
- PTMA (prothymosin alpha)
- TM4SF1 (transmembrane 4 L six family member 1)
- PTPRF (protein tyrosine phosphatase receptor type F)
- ATP10A (ATPase phospholipid transporting 10A (putative))
- NAP1L1 (nucleosome assembly protein 1 like 1)
- GMDS (GDP-mannose 4,6-dehydratase)
- ATP1B1 (ATPase Na+/K+ transporting subunit beta 1)
- EIF4G3 (eukaryotic translation initiation factor 4 gamma 3)
- ACSL4 (acyl-CoA synthetase long chain family member 4)
- RPS29 (ribosomal protein S29)
- RPL37 (ribosomal protein L37)
- RPS17 (ribosomal protein S17)
- RPS23 (ribosomal protein S23)
- B2M (beta-2-microglobulin)
- RPS14 (ribosomal protein S14)
- EGR1 (early growth response 1)
- RPL28 (ribosomal protein L28)
- APOE (apolipoprotein E)
- IER3 (immediate early response 3)
- CMIP (c-Maf inducing protein)
- RPL10A (ribosomal protein L10a)
- RPL36 (ribosomal protein L36)
- NPR2 (natriuretic peptide receptor 2)
- S100A9 (S100 calcium binding protein A9)
- BNIP3 (BCL2 interacting protein 3)
- RPL19 (ribosomal protein L19)
- RPL32 (ribosomal protein L32)
- PDGFB (platelet derived growth factor subunit B)
- RPL17-C18orf32 (RPL17-C18orf32 readthrough)
- RRBP1 (ribosome binding protein 1)
- AMBP (alpha-1-microglobulin/bikunin precursor)
- ARL6IP1 (ARL6 interacting reticulophagy regulator 1)
- RPS11 (ribosomal protein S11)
- RPL5 (ribosomal protein L5)
- RPS25 (ribosomal protein S25)
- EIF1 (eukaryotic translation initiation factor 1)
- RPS10 (ribosomal protein S10)
- TOMM20 (translocase of outer mitochondrial membrane 20)
- IFITM1 (interferon induced transmembrane protein 1)
- ASPH (aspartate beta-hydroxylase)
- MYL12B (myosin light chain 12B)
- INTS6 (integrator complex subunit 6)
- RPL27A (ribosomal protein L27a)
- RPL27 (ribosomal protein L27)
- DHRS2 (dehydrogenase/reductase 2)
- PSMA7 (proteasome 20S subunit alpha 7)
- GBE1 (1,4-alpha-glucan branching enzyme 1)
- RPS27 (ribosomal protein S27)
- ARID3A (AT-rich interaction domain 3A)
- SERPINE1 (serpin family E member 1)
- SUPT3H (SPT3 homolog, SAGA and STAGA complex component)
- S100P (S100 calcium binding protein P)
- SEC62 (SEC62 preprotein translocation factor)
- ISG15 (ISG15 ubiquitin like modifier)
- APOA1 (apolipoprotein A1)
- RPL38 (ribosomal protein L38)
